Cycloheximide
Homo sapiens, Enrichr library LINCS L1000 Chem Pert Consensus Sigs

Set type: genes differentially expressed after treatment with a drug or compound
Resource: https://maayanlab.cloud/sigcom-lincs/#/Download

Up-regulated or higher (242):
TNFRSF12A, EFNA1, SUB1, HOPX, EPHA2, DDX10, STARD13, CDKN2AIP, KLK6, CST6, RAE1, THUMPD2, ZBED2, ALKBH1, SLC19A2, TLK2, SERPINB9, JUN, KLK10, AGFG1, UPF2, SFRP1, GSE1, TRMT13, MICU2,
CLK4, SCEL, SERPINB2, GADD45B, GATA6, CHIC2, NFKBIE, TGFB2, ARHGAP29, FOSB, TG, NRIP1, MYOF, CXADR, FNDC3B, RRN3, ATAD2B, ICAM1, RELB, SREK1, PHLDA1, CCP110, TIMM9, TMPRSS3, F2RL1,
FST, CXCL14, NR3C1, FOS, KMO, PER2, WDR43, GRB14, INHBB, DNMBP, TAF2, CAB39, NOL11, ID4, IER3, SH3BP4, FNBP4, PHLDA2, ABLIM1, GPRC5A, NUP58, ZMYM2, GPATCH8, DLX2, THBS1,
RFTN1, CYP26B1, ANKRD28, TCF12, ING3, AFG2B, CHD9, PRPF40A, YTHDC1, FNTA, SCUBE2, MT1E, FLRT3, WASHC4, CDH6, TKTL1, GSTM3, CCL2, ZNHIT6, KRT10, PDE9A, DDB2, TOP1, CHN2, ANXA3,
RUFY3, NR2F2, ALCAM, F3, CTNNAL1, MED13, RPF1, RND3, ARHGDIB, GEM, BIK, PICALM, RRP8, RARA, NR4A2, INTS6, TIPARP, U2SURP, TXNIP, GTPBP8, LMO3, CHSY1, GADD45A, CHMP4A, SWAP70,
JUNB, TUFT1, UBR4, CXCL8, CEBPD, RRAS2, ATF1, CHD1, GALC, MSRB2, PALLD, LIMA1, GALE, TERF2IP, NFE2L2, CCN1, CD55, PELI2, RRP15, IFITM1, ZNF217, PPM1D, TSPAN4, IL18, TACSTD2,
ELF1, TNS3, EPHA4, CNR1, NFKBIA, SPRY1, KLK11, DPM3, LIF, ATF3, APOLD1, EREG, TGM2, SMC5, IGFBP4, SRSF11, COPS3, WEE1, TNFAIP3, HES1, CXCL2, BAZ1A, AREG, TASOR2, ISG15,
SNAPC1, ETS2, KLF10, CCL19, CCN2, PTBP2, LRRC40, DUSP1, PSPC1, MET, TFPI2, EGR1, TESC, IL6, DLC1, IER2, ZEB1, ENC1, SETD2, ADM, SIRT1, CYP1A1, ARID4B, CA2, EFNB2,
GTPBP4, AMOTL2, CELF2, KLK7, NOC3L, RRP12, FAM216A, DENND5A, PCF11, KYNU, C7, ACTR3, TSC22D2, FOSL1, RGCC, CDK17, CLU, DUSP6, ALDH1A3, KLF4, CEBPZ, S100A8, NRP1, SCYL3, LIPG,
NFAT5, LPXN, ZFR, ZNF451, SOX9, BAZ2B, POLR2L, SCAF8, IL6ST, SDC4, DAAM1, IRS1, SAMD4A, SIK3, KDM5B, CLDN1, COG4

Down-regulated or lower (239):
ABHD2, ABHD4, ACAT2, ACLY, ADAM12, ADD3, AHSA1, AKR1A1, AKR1B1, AKR1B10, AKR1C1, AKR1C2, AKR1C3, ALDOC, ANPEP, AP2M1, ASNS, ATP1A2, ATP6AP1, ATP6V0E2, B4GAT1, BAG3, BCAP31, BRD3OS, CALU,
CANT1, CBR1, CBR3, CBS, CCNG1, CCPG1, CD46, CDK5, CETN2, CHAC1, CHI3L1, CSK, CSTA, CSTB, CTSL, CYBC1, CYP51A1, DDIT4, DHCR7, DNAJA1, DNAJB1, DNASE1L1, DPYSL2, DSTN, DUSP2,
EBP, EDEM1, EEIG1, EFCAB14, EGFL6, EIF4EBP1, EIF5, ELF5, ELP1, ENGASE, ENO2, EYA2, FAR2, FBXO9, FDFT1, FDPS, FGFR1, FKBP11, FOXO4, FTH1, FTO, G6PD, GABRP, GALNT12, GCLM,
GNPTAB, GPD1L, GPI, GPM6B, GPNMB, GPR137B, GRN, GSR, GSTA1, GZMA, HERPUD1, HMG20B, HMGCR, HMOX1, HSP90AA1, HSP90AB1, HSP90B1, HSPA1A, HSPA2, HSPA5, HSPA6, HSPA8, HSPB8, HSPH1, IDH1,
IDI1, IL17RB, INSIG1, IRAK1, IVNS1ABP, JTB, KDELR3, LIPA, LPAR6, LPCAT4, LPIN1, LRFN3, LSS, MAGED1, MAP2K6, MARF1, MAT2A, ME1, METTL9, MGAT4B, MICB, MKNK2, MLEC, MLLT11, MME,
MNDA, MSMO1, MSRB1, MSX1, MTHFD2, MTMR4, MXI1, MYBPC1, NAGPA, NARF, NCK2, NES, NETO2, NFE2L1, NHERF1, NIT2, NPIPA1, NQO1, NSDHL, NUCB2, NUPR1, OAT, OAZ1, OLFML3, P4HA2,
PDE4DIP, PDIA3, PDIA4, PDIA6, PFN2, PGD, PGK1, PHGDH, PIR, PKM, PLXNA1, PPIB, PPP1R3C, PRKD2, PROM1, PRTN3, PRUNE2, PSAP, PSAT1, PTGIS, PTN, PTPRN2, PYCR1, QPRT, RAB40B,
RALGDS, RAP2A, RASA4, RCN1, RFX5, RNASET2, RPL10, SCD, SCGB2A1, SCPEP1, SEL1L, SEL1L3, SERPINH1, SEZ6L2, SH3BGRL3, SH3YL1, SKP2, SLC1A5, SLC25A5, SLC2A5, SLC31A1, SLC33A1, SLC35E2B, SLC6A8, SLC7A11,
SLC7A7, SOD1, SPATA20, SQLE, SRGN, STARD7, STC2, STEAP1, STEAP3, STT3A, SULT1A1, SYNM, TALDO1, TBC1D16, TBC1D2B, TFRC, THBS2, TMEM109, TMEM14A, TMEM50B, TMEM97, TPBG, TRAK2, TRIB3, TSKU,
TSPAN13, TSPO, TTC3, TUBB, TWIST1, UCHL1, VAT1, WFS1, WIPI1, XBP1, XCL1, XPOT, ZDHHC7, ZNF423
